# CRCGN015_HEPG2_48H:N13

Organism: Homo sapiens
Source: Harmonizome dataset Carcinogenome Chemical Perturbation Carcinogenicity Signatures
Set type: small molecule perturbation
Association: gene-small molecule perturbation associations by differential expression of gene following small molecule perturbation
Measurement: gene expression by L1000 assay

cobalt sulfate heptahydrate 100.3 um perturbation at 48 h in HEPG2 (Carcinogenome)

Increased expression (71):
SPAG4, BNIP3, P4HA2, BNIP3L, P4HA1, KDM3A, INSIG2, DDIT4, PGK1, SERPINE1, ENO2, PLOD2, EGLN3, HILPDA, ALDOC, NFE2L1, DNMT3A, ERO1A, FHL2, PFKP, ANKZF1, LMBRD1, TNS3, EFNA3, CA9,
WDR7, GBE1, SLC2A1, TMEM45A, GRAMD2B, SERINC1, MTHFD2, TNIP1, PPFIA4, LOX, PTPRR, EIF4A2, GPR19, TPI1, ADM, NDRG1, SLC1A3, RIOK3, TMEM47, PTTG1IP, SLC16A3, DDX41, VOPP1, VLDLR, BLCAP,
RNF113A, BHLHE40, C5, CP, UBQLN2, YEATS2, MXI1, FAM114A1, ZW10, HPRT1, RALGDS, ANG, RRAGA, FAM162A, TFEC, CDK5RAP3, SLC39A14, PHLPP1, BIRC3, FAT1, DDB2

Decreased expression (81):
- UGDH (UDP-glucose 6-dehydrogenase)
- SLC5A6 (solute carrier family 5 member 6)
- TM9SF3 (transmembrane 9 superfamily member 3)
- CEBPZ (CCAAT enhancer binding protein zeta)
- CENPE (centromere protein E)
- CCDC86 (coiled-coil domain containing 86)
- NOC2L (NOC2 like nucleolar associated transcriptional repressor)
- AKR7A2 (aldo-keto reductase family 7 member A2)
- MAPK13 (mitogen-activated protein kinase 13)
- HMGCR (3-hydroxy-3-methylglutaryl-CoA reductase)
- FDFT1 (farnesyl-diphosphate farnesyltransferase 1)
- BORCS8 (BLOC-1 related complex subunit 8)
- CNDP2 (carnosine dipeptidase 2)
- UBTD1 (ubiquitin domain containing 1)
- IPO4 (importin 4)
- MVD (mevalonate diphosphate decarboxylase)
- IDI1 (isopentenyl-diphosphate delta isomerase 1)
- ISOC1 (isochorismatase domain containing 1)
- RUVBL2 (RuvB like AAA ATPase 2)
- POLR3B (RNA polymerase III subunit B)
- PDCD11 (programmed cell death 11)
- MANF (mesencephalic astrocyte derived neurotrophic factor)
- DDX56 (DEAD-box helicase 56)
- RIOX1 (ribosomal oxygenase 1)
- PSME2 (proteasome activator subunit 2)
- ELOVL6 (ELOVL fatty acid elongase 6)
- NDUFAF4 (NADH:ubiquinone oxidoreductase complex assembly factor 4)
- RRP9 (ribosomal RNA processing 9, U3 small nucleolar RNA binding protein)
- TOMM40 (translocase of outer mitochondrial membrane 40)
- RRP12 (ribosomal RNA processing 12 homolog)
- TIMM23 (translocase of inner mitochondrial membrane 23)
- ATAD3A (ATPase family AAA domain containing 3A)
- RHOB (ras homolog family member B)
- POLL (DNA polymerase lambda)
- AKR7A3 (aldo-keto reductase family 7 member A3)
- LETM1 (leucine zipper and EF-hand containing transmembrane protein 1)
- WDR4 (WDR4 tRNA N7-guanosine methyltransferase non-catalytic subunit)
- DBF4 (DBF4-CDC7 kinase regulatory subunit)
- BRMS1L (BRMS1 like transcriptional repressor)
- MTERF3 (mitochondrial transcription termination factor 3)
- SDF2L1 (stromal cell derived factor 2 like 1)
- NAA15 (N-alpha-acetyltransferase 15, NatA auxiliary subunit)
- WDR77 (WD repeat domain 77)
- HMGCS1 (3-hydroxy-3-methylglutaryl-CoA synthase 1)
- LCMT2 (leucine carboxyl methyltransferase 2)
- MRPL12 (mitochondrial ribosomal protein L12)
- MRTO4 (MRT4 homolog, ribosome maturation factor)
- WDR46 (WD repeat domain 46)
- ACTR1A (actin related protein 1A)
- NSDHL (NAD(P) dependent 3-beta-hydroxysteroid dehydrogenase NSDHL)
- CRH (corticotropin releasing hormone)
- RUVBL1 (RuvB like AAA ATPase 1)
- UBE2S (ubiquitin conjugating enzyme E2 S)
- MVK (mevalonate kinase)
- PSME3 (proteasome activator subunit 3)
- IGFALS (insulin like growth factor binding protein acid labile subunit)
- SETD1A (SET domain containing 1A, histone lysine methyltransferase)
- TAF5 (TATA-box binding protein associated factor 5)
- NOC3L (NOC3 like DNA replication regulator)
- RTL10 (retrotransposon Gag like 10)
- SRMS (src-related kinase lacking C-terminal regulatory tyrosine and N-terminal myristylation sites)
- LBHD1 (LBH domain containing 1)
- CHUK (component of inhibitor of nuclear factor kappa B kinase complex)
- EML3 (EMAP like 3)
- RRP1B (ribosomal RNA processing 1B)
- HNRNPUL1 (heterogeneous nuclear ribonucleoprotein U like 1)
- PPRC1 (PPARG related coactivator 1)
- DNAAF2 (dynein axonemal assembly factor 2)
- NSD1 (nuclear receptor binding SET domain protein 1)
- RRS1 (regulator of ribosome synthesis 1)
- SOAT2 (sterol O-acyltransferase 2)
- NSUN3 (NOP2/Sun RNA methyltransferase 3)
- MRPL42 (mitochondrial ribosomal protein L42)
- PBK (PDZ binding kinase)
- PPP2R5D (protein phosphatase 2 regulatory subunit B'delta)
- MCM10 (minichromosome maintenance 10 replication initiation factor)
- QDPR (quinoid dihydropteridine reductase)
- VCX3A (variable charge X-linked 3A)
- BMPR1A (bone morphogenetic protein receptor type 1A)
- RIN1 (Ras and Rab interactor 1)
- EVX1 (even-skipped homeobox 1)
